Organism: Homo sapiens
Source: Enrichr library LINCS L1000 Chem Pert
Set type: genes differentially expressed after treatment with a drug or compound
Resource: https://clue.io/

Up-regulated or higher (30):
NOLC1, KANSL1L, NOTCH1, ABCA6, VAV3, PTK2B, PLA2G2E, NPRL3, FBXL6, BLK, CDC25B, C2orf68, FAIM, GNL3L, EPB41L2, CDC40, ABCA5, CACYBP, CRISP1, ADH5, SMC1A, DPP3, SEC63, MVB12B, APOE,
CERS4, DHRS12, ARID5B, SOS2, ETF1

Down-regulated or lower (12):
DPT, B4GALT7, IGFBP1, VCL, AMIGO2, PPFIBP2, CD27, GNPAT, GGCX, KCNK5, DLEC1, MICALL1

Set: CPC005 PC3 6H-tetrindole mesylate-10.0
